Set: Integrative Multiomic Coronary Artery GSE157223 1
Species: Mus musculus
Database: Enrichr library RNAseq Automatic GEO Signatures Mouse
Study: GSE157223
Set type: genes differentially expressed between conditions of a GEO RNA-seq study

Up-regulated or higher (250):
Aox1, Scn8a, Cptp, Gstm6, Prkcz, Tmem51, Bik, Tmem205, 9430038I01Rik, Gpx4, Chid1, Prmt7, Ppp1r42, Actg1, Idh2, Gatb, Dmpk, Myom3, Gorasp1, Gsta4, Ldhd, Tle3, Mocos, Copz2, Nmt2,
Ugt1a9, Cbr1, Degs1l, Alg2, Pgap2, Trem2, Cyp7b1, Ablim1, Dact2, Gstt3, Tmem62, Aldh1a1, Cyp51, Ptgdr, Smyd2, Tm7sf2, Vps37b, Synj2, Gstm2, Gsto1, Mvk, Zfp777, Mov10, Shroom1, Gstm1,
Fbxo36, Esd, Orm2, Gstm3, Gas7, Krt8, Mvp, Ephx1, Abcd1, Gsta5, Gypc, Acad10, Gm16867, Msra, Slc28a1, Bmper, Emc1, Stam, Sack1f, Zfand2b, Tinag, Mfge8, Eci3, Prr5, Park7,
Tmed3, Them7, Gldc, Eaf1, Cyp8b1, Akr1b7, Dhrs13, Cyp2f2, Krt18, Cyp2g1, Akr1b1, Gsta1, Fbxw9, Snta1, Cdhr5, Pheta1, Slc35h1, Trappc6a, Sugct, Myc, Nol3, Aldh7a1, Akr7a5, Slc66a1, Srxn1, Mup20,
Limd2, Ly6d, Niban2, Ipo4, Csf2rb, Lgals1, Cyp3a57, Rarres1, Ugdh, Smpd2, BC026585, Gstp1, Ethe1, Ces2a, Aprt, Them6, Slc67a1, 1810010H24Rik, Akr1c14, Abcg8, H2ac18, Mif, Ephb2, Slco1a4, Sh3bp2,
Cryl1, Cyp3a25, Bdh2, Slc48a1, Akr1d1, Ces1g, Cyp2c55, Cyb5a, Gstm2-ps1, Atp5if1, Clcf1, Papss2, Lsm10, Ppp1r14b, Ambp, Col5a3, Elapor1, Upb1, Fth1, Sulf2, Shmt2, Cyp1a2, Ces2c, Nr6a1, Alkbh7,
Por, Slc25a28, Slc6a5, Aco1, Gsta3, Atg7, Ddx56, Hfe, Slc22a4, Polr2e, Cyp2b10, Slc25a37, Ugt1a1, Trib3, Tcn2, Hibadh, Aldh1a7, Glrx5, Gmnn, Tlr5, Gsr, Gm10643, Ca1, Shisa4, Eefsec,
Abhd4, Scd2, Ctps1, H2ac19, Fdxr, H2-T11-ps, Rusc1, Cyp2c29, Akr1c19, Htatip2, Entpd5, Arl2bp, Ccl9, Pold2, Rhbdd3, Orm3, Acox2, Abcg5, Smpd3, Bkgd, Ces2g, Pla2g12a, Slc39a11, E2f3, Exosc8,
Sack1a, Fyb2, Ikbkg, Hunk, Rbbp8, Gstm4, Atp5mc2, Mgst3, Rpl10a, Rit1, Ptges, Zbed4-ps1, Pusl1, Gusb, Abcc3, Cblc, Gsta2, Creg1, Ltbr, D630039A03Rik, Hapln4, Cdk18, Nebl, Pir, E2f1,
Sgk2, Dpp3, Tmt1a, Cyp2a5, Ddc, Thnsl2, Gadd45b, Fau, Ca3, Emc9, Ftl1, Cenpm, Cyp2c50, Gna14, Mtmr14, Pgrmc1, Cyp3a59, Mrap, Gdf15, Cyp3a11, Colgalt2, Aldoc, Ces1d, Dop1b

Down-regulated or lower (250):
2010315B03Rik, Acvr2a, Adamts6, Adgrv1, Adh7, Adrb3, Agtr1a, Ahsa2, Ahsg, Alb, Alcam, Alg11, Ang, Ap3m1, Apcs, Apoa4, Apof, Arsa, Arsg, As3mt, Aspdh, Atp2a2, Atp8b1, Atrn, Avpr1a,
B230219D22Rik, B3galt1, Bach2, BC030336, C1galt1c1, C4bp, C9, Ca14, CAAA01180111.1, Cadps2, Camk2n1, Ccdc141, Ccdc157, Ccnf, Cd200r2, Cd2ap, Cdc50a, Cebpg, Cenatac, Cerkl, Ces5a, Cfh, Cfhr2, Chac2, Chic1,
Cmah, Cnot6, Cpne2, Crem, Cux2, Cyp17a1, Cyp2c67, Cyp2c70, Cyp2d37-ps, Cyp2d40, Cyp2u1, D130043K22Rik, Ddo, Ddx19b, Dipk2a, Dlec1, Dnajc22, Ednrb, Egfr, Elovl2, Elovl5, Enpep, Enpp1, Entpd8, F11,
F7, F9, Fads3, Fam135a, Fam3c, Fastkd5, Fbp1, Fgd6, Fgf21, Foxp2, Fut1, Gabpb2, Gcnt4, Gdf10, Ggh, Ghr, Gimap8, Gimd1, Gin1, Gjc3, Gldn, Gm10053, Gm14542, Gm16332, Gm2011,
Gm42715, Gm43540, Gnat1, Gramd1c, Gria3, Grin3b, Grpel2, Gtf2b, Gulo, H2-Q7, Hao1, Hcn3, Hexim1, Homer2, Hs3st3b1, Hsf2, Hyal1, Igip, Il1rap, Impg2, Inpp1, Inpp5b, Itga1, Itga4, Itih3,
Josd2, Kcnk10, Lepr, Lrp2bp, Lum, Mcts1, Mef2a, Meis2, Mier1, Mllt3, Mtm1, Mug2, Myef2, Naa50, Necap1, Nipal1, Nudt7, Nxpe2, Onecut2, Osbpl8, Pcgf2, Pck2, Peg3, Phldb2, Pias2,
Plbd1, Pnpla7, Prcp, Prdx4, Prlr, Prok1, Ptma, Purb, Qpct, Rab3gap1, Raph1, Rasal2, Rc3h2, Reep3, Rgn, Rictor, Rnase4, Rnf2, Rnf217, Rnf225, Rsrc2, S1pr3, Sall1, Samd9l, Sass6,
Sema6a, Septin7, Serpina11, Serpina12, Serpina1c, Serpina1e, Serpina7, Sh3bgrl, Sike1, Skil, Slc16a6, Slc17a8, Slc22a7, Slc35a3, Slc39a14, Slco1a1, Slco1a6, Smad9, Smc6, Sned1, Socs4, Sox5, Spaca6, Spin1, Srsf1,
Srsf10, Srsf6, Stat6, Steap4, Stip1, Rp2, Synj2bp, Tasor, Tbc1d2b, Tbc1d8, Tcf7, Tcim, Tedc2, Tent5a, Tgm1, Them4, Tmem25, Tmod2, Top1, Trf, Trim24, Trp53inp2, Tspan12, Ttpal, Ttr,
Ugcg, Uhrf2, Uox, Usp45, Usp6nl, Vegfa, Vma21, Wdr31, Wdr54, Wsb1, Xiap, Zbtb18, Zbtb37, Zc3h11a, Zfp292, Zfp397, Zfp422, Zfp597, Zfp62, Zfp715, Zfp748, Zfp820, Zfp882, Zfp944, Zfp976
